# ML221

Organism: Homo sapiens
Source: Enrichr library Proteomics Drug Atlas 2023
Set type: proteins whose abundance changes after treatment with a compound
Resource: https://www.nature.com/articles/s41587-022-01539-0

Up-regulated or higher (142):
ADAMTS14, ALKBH7, AMOT, ANKRD2, ARL13B, AZGP1, BRD8, CCN3, CCSAP, CDCA3, CEP44, CEP72, CKS2, CLU, CMC1, CNTROB, CRCP, CRYBG2, CUEDC2, DENND5A, DMXL2, DPP4, DPYSL2, E2F7, EIF3C,
F2R, F3, FARP2, FBXO31, FITM2, FOXO1, FRS2, FSTL1, GON7, GRHL1, GSE1, HECA, HM13, HMOX1, IFFO2, IGFBP2, IKZF5, ILRUN, JPT1, KLHL15, LCP1, LOC400499, LZTS1, MAML1, MAP3K9,
MAPKBP1, MCM9, MED4, MIIP, MISP3, MSANTD4, MSX2, MT1E, MT1F, MT1X, MT2A, MTFP1, MYBPC1, MYT1, MYZAP, N4BP3, NDE1, NLGN2, NOS1, NPHP1, NPRL3, NRBP2, NRM, NRP1, NUDT4,
PAPOLG, PCID2, PDE7A, PER2, PLAAT3, PLEKHA7, POLR2J, POLR2M, PPP1R16A, PPP1R2, PPP1R26, PPP1R2B, PROSER3, PSAP, PSIP1, RAMAC, RASGRP2, RNASET2, RNF130, RPL36A, RUSC2, S100PBP, SELENOT, SERINC3, SERPINB8,
SHPRH, SLC38A9, SLC71A2, SMIM19, SNTB1, SPOP, SRR, SS18L1, STMN1, STMN2, SUMF1, SYNPO, TACC3, TBC1D31, TFAP4, TFPI, TGFB1I1, TIMCC, TIMM10, TIMM8B, TOR2A, TRAF3IP2, TRDMT1, TSLIG1, VGLL4,
VIM, VPS54, WDR25, ZBTB47, ZMYM6, ZNF236, ZNF250, ZNF394, ZNF417, ZNF428, ZNF445, ZNF451, ZNF608, ZNF624, ZNF711, ZNF777, ZWINT

Down-regulated or lower (148):
- ABCA2 (ATP binding cassette subfamily A member 2)
- ABCB8 (ATP binding cassette subfamily B member 8)
- ACTBL2 (actin beta like 2)
- ADAM22 (ADAM metallopeptidase domain 22)
- AREG (amphiregulin)
- ATF6B (activating transcription factor 6 beta)
- ATL1 (atlastin GTPase 1)
- ATP6V1G1 (ATPase H+ transporting V1 subunit G1)
- B3GNT2 (UDP-GlcNAc:betaGal beta-1,3-N-acetylglucosaminyltransferase 2)
- B4GALT1 (beta-1,4-galactosyltransferase 1)
- BAHCC1 (BAH domain and coiled-coil containing 1)
- BAIAP2 (BAR/IMD domain containing adaptor protein 2)
- BBS9 (Bardet-Biedl syndrome 9)
- BNIP2 (BCL2 interacting protein 2)
- CCDC167 (coiled-coil domain containing 167)
- CCDC9B (coiled-coil domain containing 9B)
- CD40 (CD40 molecule)
- CDKN3 (cyclin dependent kinase inhibitor 3)
- CELSR3 (cadherin EGF LAG seven-pass G-type receptor 3)
- CEP295 (centrosomal protein 295)
- CFAP58 (cilia and flagella associated protein 58)
- CHKB (choline kinase beta)
- CHMP6 (charged multivesicular body protein 6)
- CLK3 (CDC like kinase 3)
- CLN8 (CLN8 transmembrane ER and ERGIC protein)
- CLSTN3 (calsyntenin 3)
- CMTM4 (CKLF like MARVEL transmembrane domain containing 4)
- CNNM2 (cyclin and CBS domain divalent metal cation transport mediator 2)
- COL11A1 (collagen type XI alpha 1 chain)
- CRIM1 (cysteine rich transmembrane BMP regulator 1)
- CRYM (crystallin mu)
- CSNK1A1L (casein kinase 1 alpha 1 like)
- DDR1 (discoidin domain receptor tyrosine kinase 1)
- DDX4 (DEAD-box helicase 4)
- DEGS1 (delta 4-desaturase, sphingolipid 1)
- DENND4A (DENN domain containing 4A)
- DENND4B (DENN domain containing 4B)
- DHRSX (dehydrogenase/reductase X-linked)
- DMTF1 (cyclin D binding myb like transcription factor 1)
- DNAH5 (dynein axonemal heavy chain 5)
- DNAH9 (dynein axonemal heavy chain 9)
- DOLK (dolichol kinase)
- DOP1A (DOP1 leucine zipper like protein A)
- DUOX1 (dual oxidase 1)
- EEPD1 (endonuclease/exonuclease/phosphatase family domain containing 1)
- EIF1AX (eukaryotic translation initiation factor 1A X-linked)
- EPB41L5 (erythrocyte membrane protein band 4.1 like 5)
- FAM117A (family with sequence similarity 117 member A)
- FAM3A (FAM3 metabolism regulating signaling molecule A)
- FAM76A (family with sequence similarity 76 member A)
- FCHO1 (FCH and mu domain containing endocytic adaptor 1)
- FGFR4 (fibroblast growth factor receptor 4)
- FGG (fibrinogen gamma chain)
- FTH1 (ferritin heavy chain 1)
- GGT7 (gamma-glutamyltransferase 7)
- GID8 (GID complex subunit 8 homolog)
- GOLGA4 (golgin A4)
- GPRC5C (G protein-coupled receptor class C group 5 member C)
- GRAMD2B (GRAM domain containing 2B)
- HECTD4 (HECT domain E3 ubiquitin protein ligase 4)
- HIVEP1 (HIVEP zinc finger 1)
- HSH2D (hematopoietic SH2 domain containing)
- HSPH1 (heat shock protein family H (Hsp110) member 1)
- KIAA1210 (KIAA1210)
- KMT2B (lysine methyltransferase 2B)
- L1CAM (L1 cell adhesion molecule)
- LAPTM4A (lysosomal protein transmembrane 4 alpha)
- LIME1 (Lck interacting transmembrane adaptor 1)
- LMLN (leishmanolysin like peptidase)
- LRFN3 (leucine rich repeat and fibronectin type III domain containing 3)
- LRRCC1 (leucine rich repeat and coiled-coil centrosomal protein 1)
- MAGEA2 (MAGE family member A2)
- MAGEF1 (MAGE family member F1)
- MAP1LC3B2 (microtubule associated protein 1 light chain 3 beta 2)
- MAP2K5 (mitogen-activated protein kinase kinase 5)
- METTL25 (methyltransferase like 25)
- MKRN3 (makorin ring finger protein 3)
- MKS1 (MKS transition zone complex subunit 1)
- MON1A (MON1 vesicular trafficking associated A)
- MYO15A (myosin XVA)
- MZT2B (mitotic spindle organizing protein 2B)
- NAA80 (N-alpha-acetyltransferase 80, NatH catalytic subunit)
- NEK4 (NIMA related kinase 4)
- PAFAH1B2 (platelet activating factor acetylhydrolase 1b catalytic subunit 2)
- PAK5 (p21 (RAC1) activated kinase 5)
- PES1 (pescadillo ribosomal biogenesis factor 1)
- PHF1 (PHD finger protein 1)
- PIP (prolactin induced protein)
- PLA2G12A (phospholipase A2 group XIIA)
- PLEKHH3 (pleckstrin homology, MyTH4 and FERM domain containing H3)
- PLEKHJ1 (pleckstrin homology domain containing J1)
- PLK2 (polo like kinase 2)
- PPP1R3D (protein phosphatase 1 regulatory subunit 3D)
- PPP2R5B (protein phosphatase 2 regulatory subunit B'beta)
- PSMB3 (proteasome 20S subunit beta 3)
- PTCD2 (pentatricopeptide repeat domain 2)
- PTTG1IP (PTTG1 interacting protein)
- RAB40C (RAB40C, member RAS oncogene family)
- RAB4A (RAB4A, member RAS oncogene family)
- RABEP2 (rabaptin, RAB GTPase binding effector protein 2)
- RAD51B (RAD51 paralog B)
- RASAL1 (RAS protein activator like 1)
- RDH11 (retinol dehydrogenase 11)
- REEP6 (receptor accessory protein 6)
- RGL3 (ral guanine nucleotide dissociation stimulator like 3)
- RNF17 (ring finger protein 17)
- RNF170 (ring finger protein 170)
- RPS27L (ribosomal protein S27 like)
- RUSC1 (RUN and SH3 domain containing 1)
- S100A2 (S100 calcium binding protein A2)
- S100A6 (S100 calcium binding protein A6)
- SAMTOR (S-adenosylmethionine sensor upstream of mTORC1)
- SCAPER (S-phase cyclin A associated protein in the ER)
- SEMG2 (semenogelin 2)
- SEPSECS (Sep (O-phosphoserine) tRNA:Sec (selenocysteine) tRNA synthase)
- SERINC5 (serine incorporator 5)
- SIRT7 (sirtuin 7)
- SLC12A9 (solute carrier family 12 member 9)
- SLC6A17 (solute carrier family 6 member 17)
- SLC75A1 (solute carrier family 75 member 1)
- SPCS1 (signal peptidase complex subunit 1)
- SPTB (spectrin beta, erythrocytic)
- TAF1D (TATA-box binding protein associated factor, RNA polymerase I subunit D)
- TBC1D25 (TBC1 domain family member 25)
- TEAD2 (TEA domain transcription factor 2)
- TECR (trans-2,3-enoyl-CoA reductase)
- TENT2 (terminal nucleotidyltransferase 2)
- THAP9 (THAP domain containing 9)
- TM7SF3 (transmembrane 7 superfamily member 3)
- TMEM184C (transmembrane protein 184C)
- TMEM186 (transmembrane protein 186)
- TMEM9 (transmembrane protein 9)
- TMUB2 (transmembrane and ubiquitin like domain containing 2)
- TNKS2 (tankyrase 2)
- TRIM23 (tripartite motif containing 23)
- TRIM62 (tripartite motif containing 62)
- TRIP12 (thyroid hormone receptor interactor 12)
- TSC22D2 (TSC22 domain family member 2)
- UBE2E2 (ubiquitin conjugating enzyme E2 E2)
- URGCP (upregulator of cell proliferation)
- USH2A (usherin)
- VCPKMT (valosin containing protein lysine methyltransferase)
- ZFP37 (ZFP37 zinc finger protein)
- ZNF239 (zinc finger protein 239)
- ZNF264 (zinc finger protein 264)
- ZNF483 (zinc finger protein 483)
- ZNF594 (zinc finger protein 594)
- ZNF749 (zinc finger protein 749)
